# CPC014 A549 6H-vorinostat-10.0

Organism: Homo sapiens
Source: Enrichr library LINCS L1000 Chem Pert
Set type: genes differentially expressed after treatment with a drug or compound
Resource: https://clue.io/

Up-regulated or higher (109):
- EPOR (erythropoietin receptor)
- CEP72 (centrosomal protein 72)
- AQP4 (aquaporin 4)
- ZNF586 (zinc finger protein 586)
- KCNMA1 (potassium calcium-activated channel subfamily M alpha 1)
- CCNA1 (cyclin A1)
- JUN (Jun proto-oncogene, AP-1 transcription factor subunit)
- MAP3K4 (mitogen-activated protein kinase kinase kinase 4)
- DYNLL1 (dynein light chain LC8-type 1)
- CLASP2 (cytoplasmic linker associated protein 2)
- ABI2 (abl interactor 2)
- TAF7L (TATA-box binding protein associated factor 7 like)
- NPRL3 (NPR3 like, GATOR1 complex subunit)
- ATAD2 (ATPase family AAA domain containing 2)
- FBXO24 (F-box protein 24)
- RARB (retinoic acid receptor beta)
- DLK2 (delta like non-canonical Notch ligand 2)
- CS (citrate synthase)
- GULP1 (GULP PTB domain containing engulfment adaptor 1)
- GHR (growth hormone receptor)
- COLGALT2 (collagen beta(1-O)galactosyltransferase 2)
- STX1A (syntaxin 1A)
- FOSL2 (FOS like 2, AP-1 transcription factor subunit)
- NIBAN1 (niban apoptosis regulator 1)
- C6orf120 (chromosome 6 open reading frame 120)
- AKR1C2 (aldo-keto reductase family 1 member C2)
- XK (X-linked Kx blood group antigen, Kell and VPS13A binding protein)
- CCL8 (C-C motif chemokine ligand 8)
- CORO1A (coronin 1A)
- FRS2 (fibroblast growth factor receptor substrate 2)
- IGHM (immunoglobulin heavy constant mu)
- PMPCA (peptidase, mitochondrial processing subunit alpha)
- AVEN (apoptosis and caspase activation inhibitor)
- ACKR4 (atypical chemokine receptor 4)
- ZNF329 (zinc finger protein 329)
- ELP4 (elongator acetyltransferase complex subunit 4)
- COL1A1 (collagen type I alpha 1 chain)
- TEDC2 (tubulin epsilon and delta complex 2)
- EXOC7 (exocyst complex component 7)
- CCKBR (cholecystokinin B receptor)
- ATXN2L (ataxin 2 like)
- ELK1 (ETS transcription factor ELK1)
- BAX (BCL2 associated X, apoptosis regulator)
- CDS2 (CDP-diacylglycerol synthase 2)
- CIAPIN1 (cytokine induced apoptosis inhibitor 1)
- RETREG2 (reticulophagy regulator family member 2)
- DHRS12 (dehydrogenase/reductase 12)
- CALCRL (calcitonin receptor like receptor)
- EDNRA (endothelin receptor type A)
- EMG1 (EMG1 N1-specific pseudouridine methyltransferase)
- ARHGAP11A (Rho GTPase activating protein 11A)
- ZNF83 (zinc finger protein 83)
- ACTB (actin beta)
- PLS1 (plastin 1)
- KIR3DL1 (killer cell immunoglobulin like receptor, three Ig domains and long cytoplasmic tail 1)
- SSBP2 (single stranded DNA binding protein 2)
- NOTCH1 (notch receptor 1)
- CA5BP1 (carbonic anhydrase 5B pseudogene 1)
- ITIH3 (inter-alpha-trypsin inhibitor heavy chain 3)
- ZNF862 (zinc finger protein 862)
- CCNA2 (cyclin A2)
- PRCP (prolylcarboxypeptidase)
- DNMT3L (DNA methyltransferase 3 like)
- DR1 (down-regulator of transcription 1)
- POGLUT2 (protein O-glucosyltransferase 2)
- NPM1 (nucleophosmin 1)
- KIF18B (kinesin family member 18B)
- TAOK2 (TAO kinase 2)
- FBXL12 (F-box and leucine rich repeat protein 12)
- GOLGA1 (golgin A1)
- H2AX (H2A.X variant histone)
- CRISP1 (cysteine rich secretory protein 1)
- COCH (cochlin)
- PLPBP (pyridoxal phosphate binding protein)
- APBA1 (amyloid beta precursor protein binding family A member 1)
- HNRNPA3 (heterogeneous nuclear ribonucleoprotein A3)
- ST3GAL6 (ST3 beta-galactoside alpha-2,3-sialyltransferase 6)
- CD80 (CD80 molecule)
- CDKN2A (cyclin dependent kinase inhibitor 2A)
- MELK (maternal embryonic leucine zipper kinase)
- AHCYL2 (adenosylhomocysteinase like 2)
- IFI44L (interferon induced protein 44 like)
- CA12 (carbonic anhydrase 12)
- CACNA1D (calcium voltage-gated channel subunit alpha1 D)
- ANKRA2 (ankyrin repeat family A member 2)
- NR2F6 (nuclear receptor subfamily 2 group F member 6)
- NPM3 (nucleophosmin/nucleoplasmin 3)
- CYP2E1 (cytochrome P450 family 2 subfamily E member 1)
- GTF2H3 (general transcription factor IIH subunit 3)
- CUL4B (cullin 4B)
- COL6A3 (collagen type VI alpha 3 chain)
- VCAM1 (vascular cell adhesion molecule 1)
- ITGB3 (integrin subunit beta 3)
- CCDC144A (coiled-coil domain containing 144A)
- ATP6V0A2 (ATPase H+ transporting V0 subunit a2)
- P4HTM (prolyl 4-hydroxylase, transmembrane)
- PNLIPRP2 (pancreatic lipase related protein 2 (gene/pseudogene))
- ARHGAP28 (Rho GTPase activating protein 28)
- BIRC2 (baculoviral IAP repeat containing 2)
- GADD45A (growth arrest and DNA damage inducible alpha)
- CCDC91 (coiled-coil domain containing 91)
- PAGR1 (PAXIP1 associated glutamate rich protein 1)
- DYRK1B (dual specificity tyrosine phosphorylation regulated kinase 1B)
- APOE (apolipoprotein E)
- DNAH3 (dynein axonemal heavy chain 3)
- ZNF821 (zinc finger protein 821)
- CNOT8 (CCR4-NOT transcription complex subunit 8)
- NRF1 (nuclear respiratory factor 1)
- CD4 (CD4 molecule)

Down-regulated or lower (97):
EYA2, BAHCC1, ASF1A, CACNA1I, BIN1, CCDC15, ERAP1, CLN3, HS6ST1, CTNS, FDFT1, CDK5RAP3, ZNF148, NRAS, ALX3, PRR15L, LRRC14, ENOPH1, GPR137, LDB3, EIF4A1, NOSIP, METRN, SH3BP5, RAC2,
ATP6V1C1, MTCL1, ACSBG1, CD81, ACTR5, DDX3X, IFNGR1, FGA, EPO, CDHR1, BMP4, GAPDH, ACTR2, RFX5, APBB2, TMCO1, TSPAN4, ALDOB, NMT1, BLTP1, CREB1, ARHGAP25, MVB12B, C11ORF48, METTL4,
CES2, LPGAT1, AKT3, KCND3, JMJD6, ADM, CDKN1C, GATA1, TSKU, BHLHE40, GRIN1, USP14, EP300, ERLIN1, CERS4, RPAP1, ARID5B, CRY2, MYO1F, CGGBP1, ERGIC3, HFE, DMAC2L, XBP1, H3C8,
CDX1, APOB, AGK, FAM153A, ANKRD12, CASKIN2, BNC2, AGER, PNMA2, B3GALT1, HYAL4, AKTIP, LOC100170939, CASP3, NOC2L, LINC01565, FAM149B1, ACSL5, AOX1, ASGR1, TMEM258, PHKB
